Organism: Homo sapiens
Source: Enrichr library LINCS L1000 Chem Pert Consensus Sigs
Set type: genes differentially expressed after treatment with a drug or compound
Resource: https://maayanlab.cloud/sigcom-lincs/#/Download

Up-regulated or higher (248):
SFRP4, FUT8, ODC1, S100P, CRIP2, ZNF544, TFF1, SLPI, TPM1, LSM5, TAGLN, PDE1A, CLMN, IGFBP2, ARHGAP29, ITGBL1, TSPAN6, CYP1B1, FGG, LGALS4, TWIST1, BEX3, PLA2G2A, FGF13, SMAP1,
OMD, SDC1, PROCR, CCNF, NNMT, ALCAM, ATP5PD, SKP2, PDGFD, ADAMTS1, FCGR2A, PLSCR3, LXN, COL14A1, EGFL6, PTGER4, SFRP1, MSLN, ALDOB, NDC1, CEACAM5, POLR3G, FAM171A1, LTBP2, ZNF185,
NDC80, TMEM97, NID2, COL10A1, HOXD1, ETS2, LHFPL6, IMPDH2, CCR2, KRT18, PLBD1, JCHAIN, IGFBP4, FAT4, IGF1, COL5A2, KRT17, ID1, TMEM131L, ANXA3, CDC42EP4, PTGIS, CXCL12, NUP107, STMN1,
SC5D, PSMA2, KCNJ2, COMP, TSPAN8, EIF1AY, LAPTM4B, SLC12A2, FCER1A, ALB, SPINT2, COL11A1, CXCL14, KIF18B, FKBP1B, NPTX1, KLF5, ANPEP, HHEX, NTS, CSTA, CAVIN3, NBL1, MNDA, GABRE,
TSPO, ADIRF, PCNA, CKS1B, MAGEA3, EFEMP1, CRABP1, GAS1, ECHDC3, DEFA4, TFAP2C, BEX1, ELOVL1, DCN, HLX, CLDN1, CEP55, PELI1, SKAP2, RBM3, EPHB3, GINS4, CALCA, PTGER3, DPYSL2,
CFD, PDGFRL, MAGEA12, ARG2, PAQR4, BICC1, DCLK1, PDLIM2, PPIC, APOB, TEAD4, PLS3, TM4SF1, SERPINF1, SVIL, RXYLT1, PLEC, RPS17, DHCR24, RGS5, GPD1L, GGA3, MGP, C1GALT1C1, PALMD,
IPO13, PPL, RAB32, BCAM, PTX3, AHDC1, COXFA4L2, ACSL1, ADGRG2, EBP, GSTA1, ZBTB16, TCN1, NECTIN2, HSD17B11, SEMA3C, UBE2C, FABP4, S100A12, SAP30, KRT7, KCTD2, ANGPTL4, CHEK2, THY1,
PEG10, TRIP13, LUM, EPHA2, ACAT2, TUBA4A, NFE2L3, NFYC, SYNGR2, MAGEA6, USP1, CLEC3B, ACVR1B, LDOC1, HOPX, MSH2, PRSS3, FBL, HOXB2, SERPINB5, DDAH2, COL8A1, MDFIC, FAM111A, TUBA3D,
FABP6, DMBT1, ASPN, ESYT1, AHNAK2, NPY1R, SUV39H1, LY96, ELANE, NFIB, KIAA0930, MRPL58, SPINK1, GPX2, JPT1, POLE2, CPE, CDR2L, GNAI2, IMPA2, SELENOP, NCF2, MCOLN1, FGB, ZNF217,
AOX1, SLC16A5, CITED2, CCL20, TUBB3, RPS26, CD55, ISLR, ELF5, OLFM4, EXO1, FABP5, NUP85, SELENBP1, PHLDA2, GTF3A, TRMT61B, CEACAM6, ZNF586, MELK, P3H2, TMT1A, BTBD3

Down-regulated or lower (242):
ABCA1, ABCG1, ACSL3, ACTR3, ADA, ADAM28, AGT, AHCYL1, AKAP9, AMIGO2, AMPD3, ANXA1, AP1S2, ARAP2, ASRGL1, ATF3, ATP2A2, ATP6V1F, ATXN1, AZIN1, BAALC, BEX4, BIN2, BMP7, BPGM,
BTG1, CA12, CA2, CA8, CALML3, CAMK2N1, CCL5, CD163, CD59, CDK17, CHI3L2, CLUH, COG2, COPA, CRY1, CST7, CTSB, CTSZ, CX3CL1, CYBA, CYP24A1, DAAM1, DDIT3, DHRS3, DLD,
DNAJB1, DNAJB9, DNMT1, DSP, DSTN, DUSP5, EDN3, EFHD1, ERAP1, EYA2, EZR, F8, FAM107A, FAXDC2, FBXO11, FEZ1, FHOD3, FNDC3B, FOSB, FOXD1, FTH1, FUT9, FXYD6, GAD1, GBE1,
GCLC, GFAP, GHITM, GLUL, GNAS, GOLGA8A, GPM6A, GPM6B, GPR88, GPX3, GRAMD1C, GRAMD2B, GYPC, HERC1, HERC2, HERC5, HEY1, HGD, HIVEP1, HLA-B, HMGN5, HNMT, HSD17B6, HSPA2, IER5,
IFI44L, IFIH1, IFIT1, IFITM1, IFRD1, IL1A, ING3, INSM1, IQGAP2, ISG15, ITM2C, ITPKB, JUNB, KCNH2, KCTD5, KIF14, KIF21B, KLF9, KLRK1, LCN2, LEF1, LEFTY1, LEPR, LGMN, LPXN,
LRBA, LRRN3, MACF1, MAOB, MAPK10, MED1, MEF2A, MEX3C, MFAP3L, MGLL, MLC1, MLPH, MMP7, MPPED2, MRC2, MREG, MRPS16, MSX1, MT1F, MT1M, NDUFA5, NEDD9, NFATC3, NKG7, NR1D2,
NRCAM, NRIP1, NRIP3, NT5E, NTRK2, OAT, OXTR, P2RX4, PAK6, PDE3B, PDE8B, PECR, PIK3R1, PIP4K2A, PLAT, PLP1, PLPP3, PMP2, PPM1B, PRAME, PROM1, PSAP, PSTPIP2, PTCH1, PTER,
PTN, PTPN11, RADX, RASGRP1, RBP1, RCAN1, REEP1, RGS1, RHOBTB3, RHOC, RND2, RRN3, S100A14, S100B, SAT1, SCAF4, SCGB2A1, SCGB2A2, SCRG1, SCUBE2, SELE, SERPINA3, SH3BGR, SIK1, SIPA1L1,
SLC1A1, SLC1A3, SLC26A2, SLC2A10, SLC35D1, SLC39A8, SLC4A4, SLC7A5, SORBS1, SORBS2, SQSTM1, SRC, STK10, STK38L, STX18, TAGLN2, TCF7, TKTL1, TMEM100, TMOD1, TNC, TNIK, TNIP1, TNIP2, TNKS,
TRPS1, TSC22D1, TSPAN7, TTC39A, UBR2, UCP2, UFM1, VLDLR, VPS13C, WFDC1, ZBTB10, ZC3H11A, ZC3H12A, ZFAND5, ZFX, ZIC1, ZNF518A

Set: SA-242939
